Organism: Homo sapiens
Source: Harmonizome dataset NIBR DRUG-seq U2OS MoA Box Gene Expression Profiles
Set type: drug perturbation
Association: gene-drug perturbation associations by differential expression of gene following drug perturbation
Measurement: gene expression by RNA-seq

Increased expression (4):
PPDPF, CDC20, RPS11, GUSB

Decreased expression (12):
PRIM2 VPS41 RYBP CHML ARFGEF2 MED21 CYB5B GFM2 ARID4B CPPED1 BMPR2 NCOA4

Gene set: BD-29-IQ20_0.01uM
Dose=0.01uM, Tyrphostin AG 555, CDK2 Inhibitors;Tyrosine Kinase Inhibitors targeting CDK2 (Novartis, 5328770)
Link: https://pubchem.ncbi.nlm.nih.gov/compound/5328770
